# Nimesulide_NCI-H1792

Organism: Homo sapiens
Source: Harmonizome dataset Tahoe Therapeutics Tahoe 100M Perturbation Atlas
Set type: drug perturbation
Association: gene-drug perturbation associations by differential expression of gene following drug perturbation
Measurement: gene expression by RNA-seq

Nimesulide perturbation in NCI-H1792 cell line (Tahoe Therapeutics)

Increased expression (100):
AKAP12, PDE4D, SDK1, ITPR1, CAMK1D, AGAP1, EFNA5, PITPNC1, IGFBP3, LOX, FTH1, HMGA2, CDH13, MAGI2, FN1, NAV2, DOCK5, ITGA2, FAM20C, DPYD, EGFR, GRB10, LRRFIP1, USP34, MEF2A,
TGM2, MTSS1, AKAP13, VEGFA, ANTXR2, RABGEF1, GBE1, APBB2, FNDC3B, NPAS2, SRGAP1, TAS2R14, VIM, SIPA1L1, MAML3, RBMS3, PHLDA1, RAI14, MACF1, TRIO, DST, GALNT18, OSMR, KDM2A, ASCC3,
NDRG1, STC1, P4HB, ETV6, RAD51B, ABCA1, HIVEP2, SEPTIN9, PYGL, NRG1, GPRC5A, OXR1, PTPN12, NRP1, SLC6A6, NPC1, PSD3, KTN1, CD55, ATXN1, LOXL2, MSRB3, TMEM165, GFPT2, ARHGAP5,
NGLY1, GREB1L, DSCAM, OPTN, LRBA, TANC2, DIP2C, SGIP1, ITGB3, FBN1, EHBP1, GLIS3, GPC6, ZBTB20, GYS1, CUX1, FAM107B, FNIP1, NHSL1, HERC4, GLCCI1, JARID2, MCL1, TEAD1, TIMP1

Decreased expression (100):
HSPA5, HSP90B1, FTL, GAPDH, PTMA, KDM3A, SOD2, NAMPT, IER3, USP3, RPS24, RPLP1, CANX, RPLP0, OGA, PABPC1, TMSB10, WDR45B, ERO1A, RPL35A, RPL23, COXFA4L3, LMAN1, RBM39, HSPD1,
HSP90AB1, NCOA7, YBX1, BZW1, BASP1, MAP3K2, MARCHF6, RPS21, TXNRD1, WAC, RLF, RICTOR, CALR, STRN3, PDIA4, KCTD9, HIF1A, ACTG1, PPP2R5E, SEPTIN7, AHNAK, PTGS2, PPP2R2A, VDAC1, RPS19,
YWHAE, PDIA3, UBR5, RPS11, TMEM123, GSTP1, NPEPPS, SLC38A1, AP3S1, TRA2A, RPL12, QKI, CDH2, PJA2, MARCKS, SLC7A11, SH3KBP1, HNRNPA2B1, LDHA, SPAG9, GARS1, MT2A, KLF6, ANXA1, DYRK1A,
COTL1, TKT, RPS5, RPS25, ITGB1, PDIA6, EZR, RAD21, EIF4A2, KCMF1, FAM162A, P4HA2, APP, RIOK3, SLC25A36, ENO1, MORF4L2, LOC112694756, TBL1XR1, RHEB, RPL38, YBX3, ARF1, RPN2, LRRFIP2
